Organism: Homo sapiens
Source: Enrichr library LINCS L1000 Chem Pert
Set type: genes differentially expressed after treatment with a drug or compound
Resource: https://clue.io/

Up-regulated or higher (59):
ADAM28, ADAMTS7, AHR, AKIRIN2-AS1, AKR1A1, AMDHD2, ANGPT2, ASCL1, ATXN10, BID, COPS8, CWH43, DNM1L, DTX2, FAM234B, GNAT1, GNG5, GPRASP3, GUF1, GZMK, HDC, IMPDH1, IPO9, KAZN, KLHL26,
LDB3, LOX, MAP2K2, MAPRE3, MARS1, MEIS3P1, MIS18A, MT1G, MTMR7, NBR1, NCR3, NPEPL1, NRG1, OR10J1, PGGT1B, PIGF, PLPBP, PNLIPRP2, PPP1R14B, REEP4, RPA1, RREB1, SPINK2, SRC, TM4SF1,
XPNPEP2, ZNF821, ZNF83, ZNF862, ZSCAN5A, ZWILCH, ZWINT, ZXDB, ZXDC

Down-regulated or lower (18):
RETREG2, AMPD1, CASP10, DNTTIP2, APOC4, HCG4B, CPSF7, ASMT, CAPRIN1, TMEM267, EID1, EIF4B, ASGR2, HSPA1A, AAK1, NET1, FZD1, DBP

Gene list: CPC013 MCF7 6H-BRD-K95760042-10.0
